Organism: Homo sapiens
Source: Harmonizome dataset Carcinogenome Chemical Perturbation Carcinogenicity Signatures
Set type: small molecule perturbation
Association: gene-small molecule perturbation associations by differential expression of gene following small molecule perturbation
Measurement: gene expression by L1000 assay

Increased expression (3):
- BZW2 (basic leucine zipper and W2 domains 2)
- BNIP3 (BCL2 interacting protein 3)
- P4HA2 (prolyl 4-hydroxylase subunit alpha 2)

Decreased expression (4):
SNX7 SLC35B1 KRT14 HERPUD1

Gene set: CRCGN015_MCF10A_48H:N14
cobalt sulfate heptahydrate 33.43 um perturbation at 48 h in MCF10A (Carcinogenome)
